CRCGN015_MCF10A.TP53.M_24H:L23
Homo sapiens, Harmonizome dataset Carcinogenome Chemical Perturbation Carcinogenicity Signatures

carbon-tetrachloride 32.77 um perturbation at 24 h in MCF10A.TP53.M (Carcinogenome)

Set type: small molecule perturbation
Association: gene-small molecule perturbation associations by differential expression of gene following small molecule perturbation
Measurement: gene expression by L1000 assay

Increased expression (43):
- C2CD2 (C2 calcium dependent domain containing 2)
- RPL39L (ribosomal protein L39 like)
- CASP2 (caspase 2)
- ADO (2-aminoethanethiol dioxygenase)
- MTA2 (metastasis associated 1 family member 2)
- SSR3 (signal sequence receptor subunit 3)
- COMP (cartilage oligomeric matrix protein)
- HBA1 (hemoglobin subunit alpha 1)
- PSMD10 (proteasome 26S subunit, non-ATPase 10)
- AGR2 (anterior gradient 2, protein disulphide isomerase family member)
- CEPT1 (choline/ethanolamine phosphotransferase 1)
- NRBF2 (nuclear receptor binding factor 2)
- THRAP3 (thyroid hormone receptor associated protein 3)
- MDM4 (MDM4 regulator of p53)
- RNF125 (ring finger protein 125)
- EIF2S3 (eukaryotic translation initiation factor 2 subunit gamma)
- TBC1D9B (TBC1 domain family member 9B)
- STT3A (STT3 oligosaccharyltransferase complex catalytic subunit A)
- COMMD3-BMI1 (COMMD3-BMI1 readthrough)
- SLC5A6 (solute carrier family 5 member 6)
- SRSF6 (serine and arginine rich splicing factor 6)
- NUTF2 (nuclear transport factor 2)
- HNRNPL (heterogeneous nuclear ribonucleoprotein L)
- TJP1 (tight junction protein 1)
- SBNO1 (strawberry notch homolog 1)
- TBC1D31 (TBC1 domain family member 31)
- HSD17B11 (hydroxysteroid 17-beta dehydrogenase 11)
- TRIM68 (tripartite motif containing 68)
- COMMD3 (COMM domain containing 3)
- CSTF2T (cleavage stimulation factor subunit 2 tau variant)
- ZNF286A (zinc finger protein 286A)
- RBBP5 (RB binding protein 5, histone lysine methyltransferase complex subunit)
- IFI6 (interferon alpha inducible protein 6)
- ADRB2 (adrenoceptor beta 2)
- SMYD5 (SMYD family member 5)
- STRN3 (striatin 3)
- TARP (TCR gamma alternate reading frame protein)
- CTNNB1 (catenin beta 1)
- HNRNPH1 (heterogeneous nuclear ribonucleoprotein H1)
- GSR (glutathione-disulfide reductase)
- ANKRD40 (ankyrin repeat domain 40)
- PRPF39 (pre-mRNA processing factor 39)
- SLC12A2 (solute carrier family 12 member 2)

Decreased expression (33):
PLK1, CNDP2, XPNPEP1, ATP6V1D, NPPB, RALGDS, EXT1, ARG2, RPA3, VTI1B, TM4SF4, SKA1, WBP1L, ILK, NARS1, BAAT, CER1, SMAP1, PIGN, CYP2C18, VIPAS39, RPGR, RBFA, GLB1L2, MAPKAPK3,
RBBP8, LOC107986346, LPGAT1, SECTM1, SPX, ADD3, CD2AP, ADORA2A
